# Increased resistance to drug upon activation in U-138MG, Temozolomide 100 µM

Organism: Homo sapiens
Source: BioGRID ORCS
Library: SAM v1 (Zeomycin) (CRISPRa, activation, SAM (NLS-dCas9-VP64/MS2-p65-HSF1))
Format: Pool, positive selection
Genes scored: 308
Analysis: MaGeCK
Study: Rocha CRR (2020), PMID 33271924

Activation of the hit genes results in increased resistance to temozolomide

Hits (307):
MSANTD3, HDAC4, NFE2L2, GDNF, UBE2E3, EXTL3, USP46, CERS4, CHD3, ABHD17C, PMPCA, TRPV4, TSPAN14, GNAS, ABI2, BOK, PFKFB3, TSPAN10, NDUFAF2, CORO1B, MED13L, SCRIB, SMIM19, KCTD1, SET,
KCNH8, ASMT, ZNF821, MMS19, HOXA13, CEBPD, SAMD5, TCEA3, RAB22A, NEO1, MAPK9, USP39, PCID2, CASP3, TMEM187, COPS9, ASIC1, HHEX, CINP, EPHB2, ATP5F1E, ARL4C, CGREF1, RASGRP2, MTIF3,
LMF1, TLCD1, KLHL25, KDM7A, CERS1, PPM1H, CELF5, MYH11, KCMF1, FAHD2A, TBCA, BCAP31, MGA, MGMT, PSPH, TGFB1I1, MADCAM1, ZIC2, CPEB3, MSI1, IGDCC3, BCL2L11, SHLD2, ZCCHC2, GSTP1,
POLK, RUFY2, KCNIP3, SHB, FLT4, CSDC2, FAM3C, TSPO, DPYSL2, ACSS1, GPR27, ZFPM1, MAN1A2, CSPG4, SEMA6D, ADAP1, KLHL26, LYNX1, BRD10, SQSTM1, CCNA1, LRRC4B, ERBIN, COMMD5, PRKX,
STK3, PHF24, BTG1, WIZ, DCAKD, LGALS7B, NOS1AP, TRIM52, DNAJB6, MYB, CSRP2, JDP2, DVL3, CELF2, CISD1, BMPR1A, ATP11A, RGPD5, MRPL14, PRELID2, DPYSL5, FSCN1, ZNF296, ATRAID, ADCY9,
DOCK5, TMEM132D, PDIK1L, CELSR1, P2RX2, ARL16, HOMER2, DRC2, SKA2, PLCE1, KIAA0232, MIDN, PTCHD1, IGSF3, BRD7, JAK1, NCBP3, SCD5, SOCS2, VSTM2A, ORAI2, APC2, CYTH1, PSMD6, PSMG3,
RAB32, HNRNPLL, ITPR2, MTA3, KLF14, CABLES1, CTR9, MPP3, DAZL, NIPSNAP2, MPDU1, KIF1A, AXIN1, TIPARP, ACTR6, TLE2, FZD6, PIP4K2C, VEZF1, CCNQ, TGIF2, EMID1, GNAI1, SCARA3, WDR5,
SRXN1, SYK, MRPL16, NKAIN4, WSB2, GMPS, GPR137C, PRR5, DEK, UXS1, STK24, HOXD8, ACACA, TUBB6, FBXO11, CTNNA2, MYOCD, HCN2, FBXO5, GBX1, CD82, NCMAP, ATAD2B, GSK3B, WIPF1,
ENAH, LMTK2, NTMEM70, ERCC1, CPSF3, CAMKK1, IRX5, B3GALT6, FAM13C, RAP1GDS1, COX4I1, ARRDC2, BAHCC1, ANKRD10, GNG4, ELK3, ARAP2, ACTN3, FAM110C, PGF, SIAH2, GSTM4, RAVER2, TLCD3A, EXD3,
CTNNB1, NDUFS8, GCLM, FGFRL1, POGK, CD177, B4GALNT4, RBM46, RELT, FARS2, LIG4, MAPK1IP1L, FAM120B, FBH1, LAMA1, TRAF3, GEN1, IMPDH1, EXOSC7, HPCAL1, MTERF4, LCLAT1, ARHGDIA, NCOR2, GALNT2,
ZFPM2, ZBED1, DCHS1, MAFB, ABCC3, TMEM151A, SLC7A2, RNPEPL1, VPS26A, KCNK2, RFK, UBE2E1, VPS28, COL3A1, DHFR2, CFAP77, MECOM, ITGAV, ZC4H2, PWWP3A, ADGRB2, CLIC4, LDLRAD3, POLI, RCC2,
APOBEC3G, CDK2AP1, INTS1, CPNE2, HELZ, HCCS, WNT16, SLC6A11, MOSPD1, SGO1, IFNK, NEBL, PLEKHH2, SCT, PBX3, FBXL4, ZBTB39, GTF3C1, SOHLH2, SYNGR2, HMOX1, TP53INP2, CPEB1, CLIP1, ARHGDIG,
LSM5, CTTNBP2, KLRG2, BAMBI, PTPRJ, FBXL13, ADAMTS19

Cells: U-138MG (Glioblastoma Cell Line)
Setup: Drug Exposure, 2 Weeks, Temozolomide 100 µM
Phenotype: response to chemicals
